Set: CRCGN010_HEPG2_24H:M12
Species: Homo sapiens
Database: Harmonizome dataset Carcinogenome Chemical Perturbation Carcinogenicity Signatures
Description: ditiocarb-sodium-trihydrate 1.24 um perturbation at 24 h in HEPG2 (Carcinogenome)
Set type: small molecule perturbation
Association: gene-small molecule perturbation associations by differential expression of gene following small molecule perturbation
Measurement: gene expression by L1000 assay

Increased expression (28):
CXCL2, NUDT9, C2CD2, CCL2, ABHD4, PPARG, HERC6, ABCC5, VAV3, CHEK2, RRS1, EPHA3, CEMIP2, IKZF1, LCN2, GPER1, LOC122526780, GRWD1, H2BC12, SOCS2, LPAR2, CXCL8, SMAD3, LHX6, MMP1,
SHB, MCUR1, NUP93

Decreased expression (26):
- PCNA (proliferating cell nuclear antigen)
- TLR4 (toll like receptor 4)
- CCNB2 (cyclin B2)
- ZNF586 (zinc finger protein 586)
- PEG10 (paternally expressed 10)
- SLC7A5 (solute carrier family 7 member 5)
- LDHD (lactate dehydrogenase D)
- FASTKD5 (FASTK mitochondrial RNA regulator 5)
- HERPUD1 (homocysteine inducible ER protein with ubiquitin like domain 1)
- IARS2 (isoleucyl-tRNA synthetase 2, mitochondrial)
- CDC20 (cell division cycle 20)
- COG7 (component of oligomeric golgi complex 7)
- NGRN (neugrin, neurite outgrowth associated)
- MAPK13 (mitogen-activated protein kinase 13)
- RFC2 (replication factor C subunit 2)
- GNAS (GNAS complex locus)
- HMGCS1 (3-hydroxy-3-methylglutaryl-CoA synthase 1)
- FGFR4 (fibroblast growth factor receptor 4)
- HMG20B (high mobility group 20B)
- CTNND1 (catenin delta 1)
- ARID5B (AT-rich interaction domain 5B)
- PCK2 (phosphoenolpyruvate carboxykinase 2, mitochondrial)
- MAP4K4 (mitogen-activated protein kinase kinase kinase kinase 4)
- PTPRK (protein tyrosine phosphatase receptor type K)
- FBXL12 (F-box and leucine rich repeat protein 12)
- NUP85 (nucleoporin 85)
